Organism: Homo sapiens
Source: Enrichr library LINCS L1000 Chem Pert
Set type: genes differentially expressed after treatment with a drug or compound
Resource: https://clue.io/

Up-regulated or higher (49):
- ANPEP (alanyl aminopeptidase, membrane)
- PTPRN2 (protein tyrosine phosphatase receptor type N2)
- FOSB (FosB proto-oncogene, AP-1 transcription factor subunit)
- PEG3 (paternally expressed 3)
- MT1F (metallothionein 1F)
- SLC67A1 (solute carrier family 67 member 1)
- SLC2A3 (solute carrier family 2 member 3)
- BHLHE40 (basic helix-loop-helix family member e40)
- MT1X (metallothionein 1X)
- MX1 (MX dynamin like GTPase 1)
- GDF15 (growth differentiation factor 15)
- RGS1 (regulator of G protein signaling 1)
- CFB (complement factor B)
- PLK2 (polo like kinase 2)
- IFI30 (IFI30 lysosomal thiol reductase)
- PAK6 (p21 (RAC1) activated kinase 6)
- RGS4 (regulator of G protein signaling 4)
- TRIM22 (tripartite motif containing 22)
- KRT23 (keratin 23)
- TOB1 (transducer of ERBB2, 1)
- PLPPR4 (phospholipid phosphatase related 4)
- CD74 (CD74 molecule)
- PDE2A (phosphodiesterase 2A)
- DHRS2 (dehydrogenase/reductase 2)
- CYP4B1 (cytochrome P450 family 4 subfamily B member 1)
- PNMA2 (PNMA family member 2)
- VAT1 (vesicle amine transport 1)
- PENK (proenkephalin)
- LYZ (lysozyme)
- RBP1 (retinol binding protein 1)
- CDKN1A (cyclin dependent kinase inhibitor 1A)
- MT1E (metallothionein 1E)
- NR4A1 (nuclear receptor subfamily 4 group A member 1)
- CLIC3 (CLIC family member 3)
- PLCB3 (phospholipase C beta 3)
- SCNN1A (sodium channel epithelial 1 subunit alpha)
- MT1HL1 (metallothionein 1H like 1)
- EGR1 (early growth response 1)
- GADD45A (growth arrest and DNA damage inducible alpha)
- CCL4 (C-C motif chemokine ligand 4)
- LXN (latexin)
- S100A8 (S100 calcium binding protein A8)
- ATF3 (activating transcription factor 3)
- BEX1 (brain expressed X-linked 1)
- APLP2 (amyloid beta precursor like protein 2)
- G0S2 (G0/G1 switch 2)
- EPHX1 (epoxide hydrolase 1)
- LAPTM5 (lysosomal protein transmembrane 5)
- APBB2 (amyloid beta precursor protein binding family B member 2)

Down-regulated or lower (30):
AURKB BPHL BTBD3 CCNA2 CD24 CDC6 CHST2 CP CTBP2 CXCL5 CYP1B1 DPY19L1 EMG1 FEN1 GRWD1 H2AX LSM5 MAP7 MYBPC1 NAT1 NDRG2 NUP85 PBK PSRC1 RAB4A
SPINK1 SUV39H1 TMPO TNS3 TOX3

Set: LJP006 A375 24H-PF-562271-3.33
